Gene set: BRD-K47228832
Species: Homo sapiens
Database: Harmonizome dataset LINCS L1000 CMAP Chemical Perturbation Consensus Signatures
Set type: small molecule perturbation
Association: gene-small molecule associations by differential expression of gene following small molecule perturbation
Measurement: gene expression by L1000 assay

Increased expression (187):
RLBP1 GCAT ACSBG1 CPA4 MYBPC1 MRPS11 PDE11A MAGEB2 LGALSL GNB1L CYP46A1 MMP11 GUK1 HRK TYROBP SCD FABP7 TUFT1 L1CAM MARCHF2 FABP5 REEP2 TMED3 HPCAL1 MCAT
HMOX1 ALK GRM2 DCXR EPCIP ATF4 SLC13A2 GID8 ARSF PLP1 SLURP1 GRPEL1 FER JPT1 HIF3A BZW2 HS3ST2 ACOT7 ASB7 CWH43 GDPD3 ATP1B2 TRPM8 ACOT8 CENPBD2P
FHL1 GAL3ST1 SLC2A11 HABP4 H2AC25 CETN2 ADAMTS13 SERPINA3 SULT4A1 HTR4 TPD52 RUNDC3B RAB30 SSR4 CRNN GPRASP3 SDF2L1 POLR3G JOSD1 GPS1 ITPKA CYB561D2 NTAN1 PCDH8 AP3S1
TGFB2 ALPG PNLIPRP2 P2RX2 TPI1 ZMAT5 MYOM2 HTR1A GUCA2B PRDX2 FASN PPY2P PPIB MAFB OSBPL2 MYH7 TXN2 BNIP1 PRPF39 POLR2F SLC8B1 NECAB2 ABCD1 ANXA5 LSR
IFI6 TRNAU1AP NCAPH2 RND2 TNFRSF21 PFKFB2 OCRL TMEM160 NOC4L MEF2A SLC47A1 MYCNOS IRX4 DLX2 BBLN POLR2D COQ8B TMSB15A ZDHHC14 ISG15 OSER1 DEF8 NTRK3 ARR3 IFI27
BTNL8 COX6A2 PCNT MICA PPP2R5B PXMP4 ORMDL2 RAP1B ZNF593 TIGAR ADGRG1 MPV17 WNT1 NOL12 KL SIRPA S100A14 GMPPA ATP1A2 SLC7A9 IDH3A TRIM36 SEC61B KCNA2 NANS
NDRG4 PMM1 NKAIN1 KIF5C ARHGDIB HOXB13 LHX5 EXO1 DGAT1 MAPKAPK3 FAM234B F2RL1 RHOB FKBP1A PDZD2 FNDC4 LGALS1 PPP3R1 TRIM46 HYOU1 NR2E1 KLK15 LGI1 HMOX2 PRR34
TMA7 HLA-DPA1 CRY1 NT5DC3 SNX10 NINL CRIP2 CACNG1 GNL3 LYL1 ITPK1 LYZ

Decreased expression (241):
CLASRP, SMC3, FOXA2, FGF7, CHST1, SUGP2, TEC, SENP6, TGOLN2, KIFBP, VPS52, UFL1, PDE1A, INPP5B, PARP1, ANKMY1, GPKOW, CEP192, BACE1, GPX2, SETD1B, DYNC1LI2, CDC50A, BDH1, RBM23,
PLCB4, PTGFR, TNIP3, MASP2, TRIM44, TXLNA, TFPI, ZNF318, PTPN2, LMO7, LAMA3, C14orf93, GTF2E2, VGLL3, KMT5B, TAF5L, UXT, MANEA, VEGFC, MAGEF1, KEAP1, DPY19L4, CYTIP, PIGK, PIK3R4,
CCNI, SRSF4, CENPF, RASSF9, NMBR, TOP2A, DNAJC13, AQP6, SLCO1B3, LY75, FCHSD2, ECT2, SLCO1A2, TENM4, NMT1, AP1G1, WIPF2, NID2, ZBED5, RAB14, AZF1, IGFBP1, FADD, CNKSR1, WDR77,
NEMF, STAT5A, PZP, SMURF1, DCPS, CTCF, USP21, IL7, ZNF148, DHX9, HLTF, C2orf68, PDS5A, FOXI1, PHTF1, POLD3, TFF3, CACNG5, GBF1, ZWINT, GPR45, ERCC5, PAPPA, C1GALT1, DDHD2,
NABP1, SSX1, ANP32B, EXOC2, HOXB6, ERLIN2, ENC1, THOC1, PPP1R8, PDGFRA, NAA15, PHF8, TSBP1, CD248, EML2, KAT6A, TACR1, OPA1, MAEA, TTC28, CEACAM5, TP53BP1, SEPTIN11, CDH11, U2SURP,
IPCEF1, KAT5, ATP13A3, H6PD, LRP12, NDST2, NPVF, UVRAG, BCL2L14, LAMC2, EMSY, CHST4, CTF1, RNLS, ARID4A, TCAF1, SNX19, DPF2, CCL19, PPFIA1, SYT13, CEP170, CDYL, TBL1Y, CCL15,
ST18, FBN1, PIK3CB, EGFL6, PHF3, MCTP2, THAP12, MTNR1A, ZDHHC3, CYLC2, LRP6, CYP1A2, IL6, DEPDC1, PLPP2, BAZ2B, NISCH, CEP164, BTN2A1, PTGIS, MAP3K5, SOCS3, IL15RA, KISS1, RPAP3,
DIAPH3, SVEP1, SLC22A3, SIX2, TAS2R14, FOSB, NSUN7, NUMA1, CXCL2, C5orf15, CHST2, LRCH3, MSH6, INPPL1, ZNF24, EDC4, NF1, CCND1, CDK13, SELP, HBBP1, METTL13, INTS9, COL14A1, PF4V1,
RBL2, LMNB1, PPP2CB, TMEM109, RAC1, IDO1, PER3, KIF2A, RABGGTA, HCFC1, AP1M2, RSF1, LRP5L, ZNF695, SRPRA, HLX, CEL, HSD17B3, PSMA2, TENT4A, EIF4A2, TOPBP1, MTO1, CCL7, DRD1,
CHERP, SACM1L, LMF1, SAFB, IL21, CFTR, GBP1, SLCO1B1, STX6, PLAA, CD82, BBS1, LATS1, ZBTB14, YLPM1, PSTPIP2
